CPC008 A375 24H-dm163 brd-k06180729-10.0
Homo sapiens, Enrichr library LINCS L1000 Chem Pert

Set type: genes differentially expressed after treatment with a drug or compound
Resource: https://clue.io/

Up-regulated or higher (53):
ZNF33B, DENND5B, EZR, DLD, NYX, EIF4E, EHBP1, ASAP2, MLEC, LGALS8, TGFB2, KCNS3, CASKIN2, CYP2E1, KCNQ1, BNC2, CEP104, PPP6R1, CPNE3, WASHC3, BPESC1, ZNF10, C1orf56, NPRL3, WSB1,
FSD1, TDRD3, FOXM1, VCAM1, SPATA6, CHCHD7, ITFG2, IL17RB, ZNF24, APEH, POU3F2, SERPINA6, OLFML2B, GAS2, ITGB2, ART3, KCNN2, PATJ, CLCNKB, NRIP3, TBC1D1, COIL, CDH17, RPAIN, DCUN1D4,
PAPPA2, CD86, SMG7-AS1

Down-regulated or lower (106):
ABCG1 ABR ACADL ACAT2 ADI1 ADM AGPAT1 AKT3 ALOX5AP APOOL ARHGAP11A ARID1A ARID4B ARSD ASIC2 ASPM ATP10B ATP2B1 ATPAF2 AUP1 B4GALT1 BACE2 BCAP29 BCR BHLHE40
CCDC25 CCDC33 CCDC40 CCHCR1 CCL18 CCL5 CD24 CD58 CD7 CGGBP1 CHEK1 CISD1 CLCN7 CLDN18 CMAS CMPK1 CNOT8 COASY COPS8 CORO1A CPNE3 CREB3L1 CREBBP CREBZF CRLF1
CTNNA1 CYLD DCAF15 DCAF8 DCPS DENR DPT DUSP3 DUSP4 DYRK1B EBP EHMT1 EPOR ERAP1 EXTL1 FAM149B1 FERMT2 FKBP15 FZR1 GFI1B GYPA H4C4 HMGCR HMGCS1 HSPA13
IFI44L INPP1 ITCH KBTBD2 KHDC4 LSM14A LSR MAPKAPK5 METRN MRPS16 NALF2 NRCAM OGFRL1 OGG1 OPLAH PGRMC1 PIN1 POLE2 PROM1 PTGER3 RAB11FIP2 RAB4A REX1BD RRP12 SHC1
SMARCA4 TM4SF1 TMCO1 ZDHHC6 ZNF586 ZNF813
